CPC006 HT29 24H-yk 4-279-10.0
Homo sapiens, Enrichr library LINCS L1000 Chem Pert

Set type: genes differentially expressed after treatment with a drug or compound
Resource: https://clue.io/

Up-regulated or higher (110):
ABCF2 ACAA2 ACOT7 ACSBG1 ADAM17 AIMP2 AKAP13 ARF6 ARG2 ARL6IP4 ASB9 ATF7IP ATP2A3 ATP4A BAHCC1 BCKDHB BPI C6orf120 CAPN9 CARS2 CASP1 CAT CCL18 CD79A CDC42BPA
CDK10 CDX4 CENPS CEP57 COPZ1 COX7C CPSF7 CREM CYP2R1 CYP2W1 CYP51A1 DNAJC22 DYNLL1 E2F1 ECEL1 EGFR EPOR FAM120A FGA FHL1 FPR2 FRZB GDI2 GNL3LP1 GPRASP3
HLA-B HSF4 HTR3A IL6ST IMPG1 INPP5D ITGB2 KATNA1 KCNF1 KLRC3 KRT4 LDLRAP1 LINC00574 LRP2 MAP2K2 MEIS3P1 MT1G MTMR7 NBR1 NCR3 NR3C1 NR3C2 OXCT1 PDHX PLGRKT
PLS3 PLXDC1 PLXNA1 PMM2 POLR1HASP PPARD PPP1R14B PRPF18 RAB1A RASGRP2 RPN1 SGF29 SH3BP5 SIKE1 SLC14A2 ST3GAL5 TAFAZZIN TCERG1 TFDP1 TGFB2 TRMT5 ZNF287 ZNF512B ZNF839 ZNF84
ZNF93 ZNHIT1 ZNRF4 ZP2 ZPBP ZRSR2 ZSCAN12 ZSCAN16 ZYX ZZEF1

Down-regulated or lower (200):
ZNF10, KAT6A, DCP1A, HYAL4, ALDH18A1, CLEC4A, PSME2, NPR2, BRINP3, DPM3, KLHL35, CEP97, ERC2-IT1, AK2, LRPAP1, STK17A, PPIA, ITGB3, TOPBP1, IL27RA, HBS1L, EGFR, ACOX1, CASKIN2, ARHGEF7,
NPHP4, BNC2, HSPH1, CDC16, ENPP1, SPAG7, CHM, KHDRBS1, CA4, CHKB, PIP4K2B, CALU, TXNL4B, DHRS12, CDKL3, TACC2, CAPRIN1, LSR, ADAM5, ANO10, CDC14B, CLTC, ARMH3, FMO2, ELAC1,
HSPB1, ATP5PF, PTK2B, PTPN13, HSP90B1, GLRA3, WNT6, CDC14A, DEFB1, CCL5, ZNF862, CNOT3, CMKLR1, CLDN11, EHMT1, YRDC, RECK, CTRL, PGGHG, AMPD3, GM2A, INF2, CYLC1, AQP1, AMD1,
DEXI, NR2F6, EHD2, LSM14A, ACTG1, AGXT, APMAP, SYPL1, FXYD3, ACTB, COLGALT2, TM9SF3, NRIP3, USP6NL, KIF14, GTF3A, HBB, ZNF83, HDAC6, CA14, DET1, TAPBPL, IQCK, ZNF91, CD58,
COPS8, IFI44L, B4GALT7, ATF4, KCNMA1, PTPRC, CHPT1, COPS7B, RBM6, ARID5B, ZNF821, CHRNA5, TP53BP1, RBM15B, AASS, EPHA3, FOLH1, ZNF586, ST3GAL6, CLPP, BBLN, HLA-DRA, IQGAP1, DLEC1, NPY4R,
TM9SF1, MELK, PPID, APIP, ATXN7L1, FLJ42627, CD7, NNT, LAGE3, DUT, ZMIZ1, CES2, CALCRL, ADAMTS7, BCL6, CNOT4, GPLD1, TMEM267, CALM1, DCAF8, ASIC2, IL1R2, COPE, CDKN1A, CES3,
RARB, EPB41L1, COA1, GNAS, MYDGF, PNLIPRP2, MLF1, CDC42EP1, DOP1A, AURKA, TSPAN3, ABCF2, FKBPL, DHX9, NMT1, DDX3X, WASF3, B4GALT3, PHC1, FN1, BLK, IDH3G, DUSP3, IGFBP1, DICER1,
BSPRY, HNRNPH2, AGBL2, ZNF813, EPHB2, HLA-DMB, CTTN, ASB4, GPR137, TMEM230, DPF2, APPBP2, CASP10, ALX1, REEP5, CDK4, NRSN2, IL1A, ATN1, ARTN, RHOV, MYL9, ACOX3, NREP, ING1
